Gene set: LJP006 MCF7 24H-withaferin-a-1.11
Species: Homo sapiens
Database: Enrichr library LINCS L1000 Chem Pert
Set type: genes differentially expressed after treatment with a drug or compound
Resource: https://clue.io/

Up-regulated or higher (78):
- ABCB6 (ATP binding cassette subfamily B member 6 (LAN blood group))
- ABCC3 (ATP binding cassette subfamily C member 3)
- ABHD4 (abhydrolase domain containing 4, N-acyl phospholipase B)
- ADM (adrenomedullin)
- AKR1B10 (aldo-keto reductase family 1 member B10)
- AKR1C1 (aldo-keto reductase family 1 member C1)
- AKR1C2 (aldo-keto reductase family 1 member C2)
- ATP6V1D (ATPase H+ transporting V1 subunit D)
- AXL (AXL receptor tyrosine kinase)
- CAPN2 (calpain 2)
- CBR3 (carbonyl reductase 3)
- CCL5 (C-C motif chemokine ligand 5)
- CCN2 (cellular communication network factor 2)
- CD163 (CD163 molecule)
- CFD (complement factor D)
- DUSP3 (dual specificity phosphatase 3)
- EDEM1 (ER degradation enhancing alpha-mannosidase like protein 1)
- ELL2 (elongation factor for RNA polymerase II 2)
- EMC3 (ER membrane protein complex subunit 3)
- ETV5 (ETS variant transcription factor 5)
- F13A1 (coagulation factor XIII A chain)
- FCGR1BP (Fc gamma receptor Ib, pseudogene)
- FKBP11 (FKBP prolyl isomerase 11)
- FOSL1 (FOS like 1, AP-1 transcription factor subunit)
- G6PD (glucose-6-phosphate dehydrogenase)
- GADD45A (growth arrest and DNA damage inducible alpha)
- GCLM (glutamate-cysteine ligase modifier subunit)
- GPX2 (glutathione peroxidase 2)
- GPX3 (glutathione peroxidase 3)
- GZMA (granzyme A)
- HMOX1 (heme oxygenase 1)
- HSPA6 (heat shock protein family A (Hsp70) member 6)
- HTATIP2 (HIV-1 Tat interactive protein 2)
- IDS (iduronate 2-sulfatase)
- IFRD1 (interferon related developmental regulator 1)
- IL1R2 (interleukin 1 receptor type 2)
- JMJD6 (jumonji domain containing 6, arginine demethylase and lysine hydroxylase)
- KRT6A (keratin 6A)
- MAGEA3 (MAGE family member A3)
- MAGEA6 (MAGE family member A6)
- MAP1B (microtubule associated protein 1B)
- MAP1LC3B (microtubule associated protein 1 light chain 3 beta)
- ME1 (malic enzyme 1)
- MIR22HG (MIR22 host gene)
- MLLT11 (MLLT11 transcription factor 7 cofactor)
- MS4A6A (membrane spanning 4-domains A6A)
- MT1F (metallothionein 1F)
- MT1G (metallothionein 1G)
- MT1H (metallothionein 1H)
- MT1HL1 (metallothionein 1H like 1)
- MT1M (metallothionein 1M)
- MT1X (metallothionein 1X)
- MT2A (metallothionein 2A)
- MUC5B (mucin 5B, oligomeric mucus/gel-forming)
- MXRA7 (matrix remodeling associated 7)
- NIBAN1 (niban apoptosis regulator 1)
- NPC1 (NPC intracellular cholesterol transporter 1)
- NQO1 (NAD(P)H quinone dehydrogenase 1)
- P3H2 (prolyl 3-hydroxylase 2)
- P4HA2 (prolyl 4-hydroxylase subunit alpha 2)
- PIR (pirin)
- PTX3 (pentraxin 3)
- RIT1 (Ras like without CAAX 1)
- RND3 (Rho family GTPase 3)
- S100P (S100 calcium binding protein P)
- SDC4 (syndecan 4)
- SERTAD2 (SERTA domain containing 2)
- SLC2A1 (solute carrier family 2 member 1)
- SLC6A8 (solute carrier family 6 member 8)
- SLC7A11 (solute carrier family 7 member 11)
- SLC7A7 (solute carrier family 7 member 7)
- SPP1 (secreted phosphoprotein 1)
- SQSTM1 (sequestosome 1)
- STK17A (serine/threonine kinase 17a)
- TGFBI (transforming growth factor beta induced)
- TUBB2A (tubulin beta 2A class IIa)
- TXNRD1 (thioredoxin reductase 1)
- UPP1 (uridine phosphorylase 1)

Down-regulated or lower (67):
ARHGDIB ERBB3 MCAM PDZRN3 PSIP1 GPNMB ESR1 MCM2 NR2F2 EVL CEACAM1 STMN1 SCGB2A1 COL3A1 DCN VTCN1 LUM IGFBP4 SCUBE2 CCNA2 SLC37A4 GJA1 CDKN2A ADD3 GSN
LRIG1 IFITM2 CRTAP TFRC LRRC17 ACTA2 TBC1D9 TOP2A RAI2 BACE2 IFITM1 SNRPE IL1R1 RFX5 SORL1 MYB ARMCX2 IFITM3 SELENOP CD24 PAICS TCFL5 COL1A2 CDKN2C CYB5A
LOC100505650 PDCD4 MGP SCGB1D2 GSTM3 CYP4B1 OGN NR2F1 SLC5A6 COL6A3 MARCKSL1 CD200 POLE2 IARS2 RAB25 EDNRA EREG
